# CPC002 HA1E 24H-phenazopyridine hydrochloride-10.0

Organism: Homo sapiens
Source: Enrichr library LINCS L1000 Chem Pert
Set type: genes differentially expressed after treatment with a drug or compound
Resource: https://clue.io/

Up-regulated or higher (66):
INHBA, GPRASP3, GM2A, CCP110, ETS1, INTS9, KCNQ2, KLHL26, NPEPL1, KAZN, HUNK, MLEC, CUL9, RFC5, CXCR5, TBC1D1, MFNG, TOX, GAPDH, ZNHIT2, MCTP1, CTNNAL1, NRG1, ZNF783, BRD3OS,
ANGEL2, PAH, ZSCAN12, IGF2R, IPO9, NR0B1, IDUA, CRYGB, TGM2, LYST, NR0B2, GPATCH8, ITM2B, CRYGC, BTF3P11, HAVCR1, MAPRE3, CALM1, IL16, ZNHIT6, IL13RA1, PPIC, IL27RA, PCNA, TGM1,
KLF9, LRP3, MYCBP2, WASHC3, MPP3, TMEM97, KRT5, MARS1, BAHCC1, RREB1, GMNN, REEP4, ITGB5, NAV2, TM4SF1, RPA1

Down-regulated or lower (32):
ABCG1, ADCY2, AGAP2, AP3D1, APC2, APEH, APOA1, ATG3, BLMH, BNC2, CACNB1, CACNG4, CCL5, CEP57, COL6A1, DEXI, DHRS2, DRAM1, DSG2, E2F4, EHMT1, ERN1, ESRRA, GADD45B, H3C11,
HSP90AA1, MELK, NIPSNAP1, NOTCH1, SLC30A10, SSBP2, STIMATE
